Set: RO495
Species: Homo sapiens
Database: Harmonizome dataset DeepCoverMOA Drug Mechanisms of Action
Link: https://pubchem.ncbi.nlm.nih.gov/compound/57519505
Set type: drug perturbation
Association: gene-small molecule associations by differential expression of gene following small molecule perturbation
Measurement: protein expression by mass spectrometry

High expression (99):
NR4A1, CLK1, F5, CDCA5, CLK3, ACOT13, RPL31, ATF3, CLK4, TNFRSF10D, MDM2, SESN2, HBA1, MTG2, GMNN, ORC1, MAP4, MAP3K1, DUSP5, POLR1D, SCNM1, CPA4, CCNL1, UNG, ICAM5,
CDK9, SLBP, FAM133B, ZNF791, ESS2, SNIP1, CCNT1, FTL, ZNF430, PER1, FBXO31, FGFBP1, CCNE1, CD63, TRIB1, ZNF669, MCPH1, TFAP4, TPX2, YRDC, SPTBN4, PLA2G15, ZNF267, CCNT2, NAXD,
RHOD, ITPRIP, TTC14, GLUL, CCNL2, KLHL18, PRC1, PLEKHG2, SASS6, SAP30BP, CRY2, VGLL4, MTRF1L, LRPAP1, TAGLN, YJU2B, EPHA2, ST13, SYF2, SYBU, PMS1, SPTY2D1, JMJD8, BRF1, TACC3,
B4GALT5, MYBL2, MAFK, ZNF28, ZMAT3, PUF60, HSF2, MAP1LC3B2, DUSP4, MPHOSPH9, PHF20, FAM133A, BRD9, SNRNP48, TMEM11, CENATAC, RBM18, CCNE2, NCOA4, DNTTIP2, BAHD1, ERN1, GFOD1, ABCB7

Low expression (100):
PSRC1, H1-2, CBLC, MLXIPL, DZIP3, SYNE4, GPSM2, C6orf62, RHOBTB3, AFF1, PRSS8, ZSWIM8, KMT5A, TLE5, H1-3, CYP24A1, HOXB9, ZNF696, RAD51AP1, NR1D1, BAIAP2, SLC5A3, GAS2L3, ZGRF1, DEPDC1,
C6orf132, FIZ1, ZNF646, SAPCD2, SEMA4G, SOS2, H1-4, PDCD4, SGSM3, MAZ, TMUB2, SPC24, PLEKHN1, KDM4C, BSDC1, OGT, SLC1A4, RECQL4, EXO1, H1-0, ABHD15, DNAAF2, SPC25, PTPRD, IFT88,
CUL7, TTC7A, TNS4, FADS1, PTPRS, ADAM19, ADGRG6, PI4K2B, PEG10, KNSTRN, ZMIZ2, AHI1, ANGPTL4, B9D1, CSPG4, MEX3A, CCDC170, ALMS1, ESRP1, BCAM, MT2A, BIRC6, ZNF627, PNPLA2, USP19,
DCLRE1A, STAT6, BRIP1, LSM11, CDKN3, ADAM17, SUN2, IFT172, CHKA, BTBD9, MAP1B, KRT222, FCHO1, CCNI, ZNF397, AP5B1, CCDC186, TTC38, B3GNT3, NDC80, AKAP12, IVNS1ABP, N4BP2, ALPK1, ADGRF1
